Organism: Homo sapiens
Source: Harmonizome dataset Tahoe Therapeutics Tahoe 100M Perturbation Atlas
Set type: drug perturbation
Association: gene-drug perturbation associations by differential expression of gene following drug perturbation
Measurement: gene expression by RNA-seq

Increased expression (100):
- HSP90AA1 (heat shock protein 90 alpha family class A member 1)
- MT2A (metallothionein 2A)
- HSP90AB1 (heat shock protein 90 alpha family class B member 1)
- RPL23 (ribosomal protein L23)
- TMSB10 (thymosin beta 10)
- GBE1 (1,4-alpha-glucan branching enzyme 1)
- RPL12 (ribosomal protein L12)
- KCNMA1 (potassium calcium-activated channel subfamily M alpha 1)
- HIVEP2 (HIVEP zinc finger 2)
- TPI1 (triosephosphate isomerase 1)
- PLOD2 (procollagen-lysine,2-oxoglutarate 5-dioxygenase 2)
- RPS17 (ribosomal protein S17)
- RPL11 (ribosomal protein L11)
- PKM (pyruvate kinase M1/2)
- RPS12 (ribosomal protein S12)
- RPL3 (ribosomal protein L3)
- RPS19 (ribosomal protein S19)
- RPS8 (ribosomal protein S8)
- RPS3 (ribosomal protein S3)
- EEF2 (eukaryotic translation elongation factor 2)
- CRIM1 (cysteine rich transmembrane BMP regulator 1)
- NDRG1 (N-myc downstream regulated 1)
- RACK1 (receptor for activated C kinase 1)
- MCL1 (MCL1 apoptosis regulator, BCL2 family member)
- UACA (uveal autoantigen with coiled-coil domains and ankyrin repeats)
- INTS6 (integrator complex subunit 6)
- RPL7 (ribosomal protein L7)
- SEPTIN9 (septin 9)
- LDHA (lactate dehydrogenase A)
- WWOX (WW domain containing oxidoreductase)
- CENPF (centromere protein F)
- MAP1B (microtubule associated protein 1B)
- B2M (beta-2-microglobulin)
- YBX1 (Y-box binding protein 1)
- RPL37A (ribosomal protein L37a)
- ENO1 (enolase 1)
- TIMP1 (TIMP metallopeptidase inhibitor 1)
- HSPA8 (heat shock protein family A (Hsp70) member 8)
- RPL9 (ribosomal protein L9)
- RCOR1 (REST corepressor 1)
- RPS4X (ribosomal protein S4 X-linked)
- NPM1 (nucleophosmin 1)
- ANGPTL4 (angiopoietin like 4)
- BNIP3L (BCL2 interacting protein 3 like)
- FOSB (FosB proto-oncogene, AP-1 transcription factor subunit)
- STC1 (stanniocalcin 1)
- ZBTB38 (zinc finger and BTB domain containing 38)
- PHLDA1 (pleckstrin homology like domain family A member 1)
- RPL21 (ribosomal protein L21)
- LGALS1 (galectin 1)
- TPM3 (tropomyosin 3)
- SFPQ (splicing factor proline and glutamine rich)
- FTL (ferritin light chain)
- NALF1 (NALCN channel auxiliary factor 1)
- RPS6 (ribosomal protein S6)
- HNRNPA2B1 (heterogeneous nuclear ribonucleoprotein A2/B1)
- EEF1G (eukaryotic translation elongation factor 1 gamma)
- ZSWIM6 (zinc finger SWIM-type containing 6)
- AXL (AXL receptor tyrosine kinase)
- RPL26 (ribosomal protein L26)
- EIF4G2 (eukaryotic translation initiation factor 4 gamma 2)
- EEF1A1 (eukaryotic translation elongation factor 1 alpha 1)
- CALM1 (calmodulin 1)
- RPL31 (ribosomal protein L31)
- FLNA (filamin A)
- RPL4 (ribosomal protein L4)
- NAV2 (neuron navigator 2)
- PCBP2 (poly(rC) binding protein 2)
- TOP2A (DNA topoisomerase II alpha)
- TNS1 (tensin 1)
- PRKDC (protein kinase, DNA-activated, catalytic subunit)
- RRM2 (ribonucleotide reductase regulatory subunit M2)
- POTEF (POTE ankyrin domain family member F)
- RPL30 (ribosomal protein L30)
- HSPD1 (heat shock protein family D (Hsp60) member 1)
- HMGA1 (high mobility group AT-hook 1)
- GLS2 (glutaminase 2)
- SFTPA2 (surfactant protein A2)
- PFN1 (profilin 1)
- PLEC (plectin)
- ANTXR1 (ANTXR cell adhesion molecule 1)
- DST (dystonin)
- RPL37 (ribosomal protein L37)
- SMAD3 (SMAD family member 3)
- SLC2A3 (solute carrier family 2 member 3)
- RPS14 (ribosomal protein S14)
- HNRNPH1 (heterogeneous nuclear ribonucleoprotein H1)
- RPL27 (ribosomal protein L27)
- ENO2 (enolase 2)
- APLP2 (amyloid beta precursor like protein 2)
- PRELID2 (PRELI domain containing 2)
- RPL18 (ribosomal protein L18)
- DNAJC5 (DnaJ heat shock protein family (Hsp40) member C5)
- TAGLN2 (transgelin 2)
- EIF5 (eukaryotic translation initiation factor 5)
- SH3BGRL3 (SH3 domain binding glutamate rich protein like 3)
- PPP1R15A (protein phosphatase 1 regulatory subunit 15A)
- MSN (moesin)
- SYNE2 (spectrin repeat containing nuclear envelope protein 2)
- PDIA6 (protein disulfide isomerase family A member 6)

Decreased expression (100):
- FN1 (fibronectin 1)
- IGF2 (insulin like growth factor 2)
- VIM (vimentin)
- HSP90B1 (heat shock protein 90 beta family member 1)
- SERPINE1 (serpin family E member 1)
- LAMB3 (laminin subunit beta 3)
- GAPDH (glyceraldehyde-3-phosphate dehydrogenase)
- COL5A1 (collagen type V alpha 1 chain)
- HSPA5 (heat shock protein family A (Hsp70) member 5)
- RAI14 (retinoic acid induced 14)
- SIPA1L3 (signal induced proliferation associated 1 like 3)
- COL6A2 (collagen type VI alpha 2 chain)
- TPT1 (tumor protein, translationally-controlled 1)
- APBB2 (amyloid beta precursor protein binding family B member 2)
- CAVIN1 (caveolae associated protein 1)
- RRBP1 (ribosome binding protein 1)
- CDH13 (cadherin 13)
- TUBB6 (tubulin beta 6 class V)
- EXT1 (exostosin glycosyltransferase 1)
- ERRFI1 (ERBB receptor feedback inhibitor 1)
- P4HA2 (prolyl 4-hydroxylase subunit alpha 2)
- RFX8 (regulatory factor X8)
- CLMP (CXADR like cell adhesion molecule)
- ITGB1 (integrin subunit beta 1)
- ANXA2 (annexin A2)
- ASPH (aspartate beta-hydroxylase)
- EGR1 (early growth response 1)
- PTPN12 (protein tyrosine phosphatase non-receptor type 12)
- CANX (calnexin)
- COL7A1 (collagen type VII alpha 1 chain)
- LOX (lysyl oxidase)
- ZMYND8 (zinc finger MYND-type containing 8)
- TNNC1 (troponin C1, slow skeletal and cardiac type)
- OGA (O-GlcNAcase)
- ACTG1 (actin gamma 1)
- RASSF8 (Ras association domain family member 8)
- ELL2 (elongation factor for RNA polymerase II 2)
- RASA3 (RAS p21 protein activator 3)
- PCBP3 (poly(rC) binding protein 3)
- GNAS (GNAS complex locus)
- OSMR (oncostatin M receptor)
- BTG1 (BTG anti-proliferation factor 1)
- CCND1 (cyclin D1)
- WSB1 (WD repeat and SOCS box containing 1)
- TENM2 (teneurin transmembrane protein 2)
- RTN4 (reticulon 4)
- COL1A1 (collagen type I alpha 1 chain)
- NAMPT (nicotinamide phosphoribosyltransferase)
- MYO10 (myosin X)
- SLC25A36 (solute carrier family 25 member 36)
- GLG1 (golgi glycoprotein 1)
- SETD5 (SET domain containing 5)
- SMURF2 (SMAD specific E3 ubiquitin protein ligase 2)
- ARPC2 (actin related protein 2/3 complex subunit 2)
- KPNB1 (karyopherin subunit beta 1)
- IGFBP3 (insulin like growth factor binding protein 3)
- KDM3A (lysine demethylase 3A)
- PPFIBP1 (PPFIB scaffold protein 1)
- ANKRD11 (ankyrin repeat domain 11)
- GFPT1 (glutamine--fructose-6-phosphate transaminase 1)
- RAB1A (RAB1A, member RAS oncogene family)
- BMPR2 (bone morphogenetic protein receptor type 2)
- COPB1 (coat protein complex I subunit beta 1)
- ZFAND3 (zinc finger AN1-type containing 3)
- GNB1 (G protein subunit beta 1)
- VASP (vasodilator stimulated phosphoprotein)
- JMJD1C (jumonji domain containing 1C)
- RAB7A (RAB7A, member RAS oncogene family)
- P4HA1 (prolyl 4-hydroxylase subunit alpha 1)
- DCBLD2 (discoidin, CUB and LCCL domain containing 2)
- MYL12A (myosin light chain 12A)
- DNAAF9 (dynein axonemal assembly factor 9)
- BIRC6 (baculoviral IAP repeat containing 6)
- SPRED2 (sprouty related EVH1 domain containing 2)
- RBM39 (RNA binding motif protein 39)
- SEC24D (SEC24 homolog D, COPII component)
- IL1RAPL1 (interleukin 1 receptor accessory protein like 1)
- GRB10 (growth factor receptor bound protein 10)
- TMEM165 (transmembrane protein 165)
- SEC31A (SEC31 homolog A, COPII component)
- MAP4 (microtubule associated protein 4)
- NF1 (neurofibromin 1)
- TPM4 (tropomyosin 4)
- ANKHD1 (ankyrin repeat and KH domain containing 1)
- LRRFIP1 (LRR binding FLII interacting protein 1)
- HIP1 (huntingtin interacting protein 1)
- RLF (RLF zinc finger)
- RAB2A (RAB2A, member RAS oncogene family)
- PTTG1IP (PTTG1 interacting protein)
- NAV1 (neuron navigator 1)
- CAPN2 (calpain 2)
- MMP14 (matrix metallopeptidase 14)
- KLF7 (KLF transcription factor 7)
- RBPJ (recombination signal binding protein for immunoglobulin kappa J region)
- TAS2R14 (taste 2 receptor member 14)
- TRIO (trio Rho guanine nucleotide exchange factor)
- ARHGAP22 (Rho GTPase activating protein 22)
- DUSP6 (dual specificity phosphatase 6)
- USP3 (ubiquitin specific peptidase 3)
- FBXO11 (F-box protein 11)

Set: Diammonium Glycyrrhizinate_HOP62
Diammonium Glycyrrhizinate perturbation in HOP62 cell line (Tahoe Therapeutics)
